Set: CPC015 NPC 24H-indirubin-3?-monoxime-10.0
Species: Homo sapiens
Database: Enrichr library LINCS L1000 Chem Pert
Set type: genes differentially expressed after treatment with a drug or compound
Resource: https://clue.io/

Up-regulated or higher (103):
- UBE2C (ubiquitin conjugating enzyme E2 C)
- HDGFL3 (HDGF like 3)
- MTMR7 (myotubularin related protein 7)
- RRP8 (ribosomal RNA processing 8)
- CTF1 (cardiotrophin 1)
- NCR3 (natural cytotoxicity triggering receptor 3)
- ATP6V0E1 (ATPase H+ transporting V0 subunit e1)
- DYNC2LI1 (dynein cytoplasmic 2 light intermediate chain 1)
- DNAH9 (dynein axonemal heavy chain 9)
- IFNGR1 (interferon gamma receptor 1)
- ADAM10 (ADAM metallopeptidase domain 10)
- TRAP1 (TNF receptor associated protein 1)
- MAIP1 (matrix AAA peptidase interacting protein 1)
- PPP1R14B (protein phosphatase 1 regulatory inhibitor subunit 14B)
- SLC3A2 (solute carrier family 3 member 2)
- SLC19A4P (solute carrier family 19 member 4, pseudogene)
- ALDOB (aldolase, fructose-bisphosphate B)
- ARID5A (AT-rich interaction domain 5A)
- ABHD2 (abhydrolase domain containing 2, acylglycerol lipase)
- MVB12B (multivesicular body subunit 12B)
- SASH3 (SAM and SH3 domain containing 3)
- BNC2 (basonuclin zinc finger protein 2)
- CCL25 (C-C motif chemokine ligand 25)
- THAP11 (THAP domain containing 11)
- CASKIN2 (CASK interacting protein 2)
- COL8A2 (collagen type VIII alpha 2 chain)
- BRAP (BRCA1 associated protein)
- RREB1 (ras responsive element binding protein 1)
- KPNA3 (karyopherin subunit alpha 3)
- SGF29 (SAGA complex associated factor 29)
- BAIAP2 (BAR/IMD domain containing adaptor protein 2)
- GP2 (glycoprotein 2)
- NPEPL1 (aminopeptidase like 1)
- STXBP2 (syntaxin binding protein 2)
- RPA1 (replication protein A1)
- CREB1 (cAMP responsive element binding protein 1)
- ETF1 (eukaryotic translation termination factor 1)
- APBB2 (amyloid beta precursor protein binding family B member 2)
- KDM4A (lysine demethylase 4A)
- ERLIN1 (ER lipid raft associated 1)
- NUDT21 (nudix hydrolase 21)
- PRKAG2 (protein kinase AMP-activated non-catalytic subunit gamma 2)
- GYS1 (glycogen synthase 1)
- GRID2 (glutamate ionotropic receptor delta type subunit 2)
- RBM15B (RNA binding motif protein 15B)
- C2orf68 (chromosome 2 open reading frame 68)
- SLC27A3 (solute carrier family 27 member 3)
- DTL (denticleless E3 ubiquitin protein ligase adapter)
- KANSL1L (KAT8 regulatory NSL complex subunit 1 like)
- CLCNKB (chloride voltage-gated channel Kb)
- ASGR1 (asialoglycoprotein receptor 1)
- MNAT1 (MNAT1 component of CDK activating kinase)
- TMEM258 (transmembrane protein 258)
- PLXDC1 (plexin domain containing 1)
- ITGB5 (integrin subunit beta 5)
- SMC1A (structural maintenance of chromosomes 1A)
- CD40 (CD40 molecule)
- NPAS1 (neuronal PAS domain protein 1)
- CLN3 (CLN3 lysosomal/endosomal transmembrane protein, battenin)
- TNFRSF25 (TNF receptor superfamily member 25)
- NFX1 (nuclear transcription factor, X-box binding 1)
- AKAP13 (A-kinase anchoring protein 13)
- DNAJB2 (DnaJ heat shock protein family (Hsp40) member B2)
- PCDH7 (protocadherin 7)
- MAP2K2 (mitogen-activated protein kinase kinase 2)
- ANXA2P1 (annexin A2 pseudogene 1)
- PMAIP1 (phorbol-12-myristate-13-acetate-induced protein 1)
- ATOSB (atos homolog B)
- DCAF10 (DDB1 and CUL4 associated factor 10)
- CD81 (CD81 molecule)
- ASRGL1 (asparaginase and isoaspartyl peptidase 1)
- DECR2 (2,4-dienoyl-CoA reductase 2)
- MAPKBP1 (mitogen-activated protein kinase binding protein 1)
- IDUA (alpha-L-iduronidase)
- ADH5 (alcohol dehydrogenase 5 (class III), chi polypeptide)
- ANKRD12 (ankyrin repeat domain 12)
- NOP14-AS1 (NOP14 antisense RNA 1)
- ATP2A3 (ATPase sarcoplasmic/endoplasmic reticulum Ca2+ transporting 3)
- SERPINB13 (serpin family B member 13)
- PRLH (prolactin releasing hormone)
- PPARG (peroxisome proliferator activated receptor gamma)
- CDHR1 (cadherin related family member 1)
- C5 (complement C5)
- CPA4 (carboxypeptidase A4)
- SNCA (synuclein alpha)
- EP300 (EP300 lysine acetyltransferase)
- SYNGR3 (synaptogyrin 3)
- CYP2W1 (cytochrome P450 family 2 subfamily W member 1)
- PTK2B (protein tyrosine kinase 2 beta)
- REEP4 (receptor accessory protein 4)
- CYP2J2 (cytochrome P450 family 2 subfamily J member 2)
- SPINK2 (serine peptidase inhibitor Kazal type 2)
- AP2S1 (adaptor related protein complex 2 subunit sigma 1)
- SRC (SRC proto-oncogene, non-receptor tyrosine kinase)
- NRG1 (neuregulin 1)
- RFX1 (regulatory factor X1)
- PRX (periaxin)
- GOLPH3 (golgi phosphoprotein 3)
- OSBPL1A (oxysterol binding protein like 1A)
- CBLL1 (Cbl proto-oncogene like 1)
- PKLR (pyruvate kinase L/R)
- HFE (homeostatic iron regulator)
- MBNL2 (muscleblind like splicing regulator 2)

Down-regulated or lower (65):
ACKR4, ACSBG1, AGER, AKT1, ALDH9A1, ALDOA, ALX3, AMACR, ARHGAP28, ATP5F1D, BHLHE40, BICD2, BOP1, CA12, CAD, CAPN10, CASP2, CCNP, CD164, CD63, CDK16, CDKN2D, CHD8, CLEC1B, CLEC4A,
COA1, COL10A1, COPS7B, COPS8, CORO1A, CTAG2, CTBS, DCUN1D4, DGCR6L, DHRS2, EGR1, ELF4, ELOC, ELP5, EPM2AIP1, EPN1, EPS8, FAM149B1, FDPS, FERMT2, GFRA2, HESX1, HFE, HNRNPH2, HTR2C,
HTR3A, KDELR2, KIFBP, NPBWR2, NPR2, NR2F6, PMP22, PMPCA, POU2F1, PUF60, RUVBL1, ST3GAL6, ZNF821, ZNF83, ZNF862
